Organism: Homo sapiens
Source: Harmonizome dataset Carcinogenome Chemical Perturbation Carcinogenicity Signatures
Set type: small molecule perturbation
Association: gene-small molecule perturbation associations by differential expression of gene following small molecule perturbation
Measurement: gene expression by L1000 assay

Increased expression (13):
CXCR4, KLHL21, KIF5C, STAP2, PRR7, SLC25A13, NCF4, STAMBP, FBXO11, CSNK1A1, TPD52L2, PIWIL2, ZNF329

Decreased expression (14):
- CHMP4B (charged multivesicular body protein 4B)
- BAG3 (BAG cochaperone 3)
- NLRP4 (NLR family pyrin domain containing 4)
- DERA (deoxyribose-phosphate aldolase)
- SLC25A46 (solute carrier family 25 member 46)
- HMG20B (high mobility group 20B)
- COG7 (component of oligomeric golgi complex 7)
- MT2A (metallothionein 2A)
- HS2ST1 (heparan sulfate 2-O-sulfotransferase 1)
- ACAA1 (acetyl-CoA acyltransferase 1)
- CREG1 (cellular repressor of E1A stimulated genes 1)
- FPGS (folylpolyglutamate synthase)
- EZH2 (enhancer of zeste 2 polycomb repressive complex 2 subunit)
- TTC28 (tetratricopeptide repeat domain 28)

Set: CRCGN017_MCF10A.WT.HP_24H:E23
sodium (e)-4-hydroxy-3-((4-sulfonatonaphthalen-1-yl)diazenyl)naphthalene-1-sulfonate 35.06 um perturbation at 24 h in MCF10A.WT.HP (Carcinogenome)
